CPC004 VCAP 6H-testosterone-10.0
Homo sapiens, Enrichr library LINCS L1000 Chem Pert

Set type: genes differentially expressed after treatment with a drug or compound
Resource: https://clue.io/

Up-regulated or higher (145):
- DCTN5 (dynactin subunit 5)
- HLF (HLF transcription factor, PAR bZIP family member)
- NCK2 (NCK adaptor protein 2)
- CASP6 (caspase 6)
- ZWINT (ZW10 interacting kinetochore protein)
- CLCNKB (chloride voltage-gated channel Kb)
- EHD1 (EH domain containing 1)
- CCDC144A (coiled-coil domain containing 144A)
- EPB41L2 (erythrocyte membrane protein band 4.1 like 2)
- PSMD9 (proteasome 26S subunit, non-ATPase 9)
- DAP (death associated protein)
- BCR (BCR activator of RhoGEF and GTPase)
- TIGAR (TP53 induced glycolysis regulatory phosphatase)
- ATP11B (ATPase phospholipid transporting 11B (putative))
- CIB2 (calcium and integrin binding family member 2)
- CREBBP (CREB binding lysine acetyltransferase)
- ADRA1A (adrenoceptor alpha 1A)
- ATF7IP (activating transcription factor 7 interacting protein)
- FERMT2 (FERM domain containing kindlin 2)
- ARHGAP28 (Rho GTPase activating protein 28)
- FUT9 (fucosyltransferase 9)
- AP3S2 (adaptor related protein complex 3 subunit sigma 2)
- TPI1 (triosephosphate isomerase 1)
- AIMP2 (aminoacyl tRNA synthetase complex interacting multifunctional protein 2)
- DNAJC12 (DnaJ heat shock protein family (Hsp40) member C12)
- ARFGAP2 (ARF GTPase activating protein 2)
- CRCT1 (cysteine rich C-terminal 1)
- CDK5R1 (cyclin dependent kinase 5 regulatory subunit 1)
- TRAPPC6A (trafficking protein particle complex subunit 6A)
- FMO5 (flavin containing dimethylaniline monoxygenase 5)
- GYPA (glycophorin A (MNS blood group))
- PTPN12 (protein tyrosine phosphatase non-receptor type 12)
- DBP (D-box binding PAR bZIP transcription factor)
- IFNA2 (interferon alpha 2)
- DNAH3 (dynein axonemal heavy chain 3)
- ARSL (arylsulfatase L)
- DPM2 (dolichyl-phosphate mannosyltransferase subunit 2, regulatory)
- CRABP1 (cellular retinoic acid binding protein 1)
- CPS1-IT1 (CPS1 intronic transcript 1)
- AMDHD2 (amidohydrolase domain containing 2)
- CRYGC (crystallin gamma C)
- AAGAB (alpha and gamma adaptin binding protein)
- AKT3 (AKT serine/threonine kinase 3)
- IPO9 (importin 9)
- CAPRIN1 (cell cycle associated protein 1)
- LRP10 (LDL receptor related protein 10)
- CPS1 (carbamoyl-phosphate synthase 1)
- RNF34 (ring finger protein 34)
- RASGRF1 (Ras protein specific guanine nucleotide releasing factor 1)
- F11R (F11 receptor)
- ARFIP1 (ARF interacting protein 1)
- MBNL1 (muscleblind like splicing regulator 1)
- PTGDR (prostaglandin D2 receptor)
- CASP10 (caspase 10)
- ZSCAN5A (zinc finger and SCAN domain containing 5A)
- ZSCAN2 (zinc finger and SCAN domain containing 2)
- DYNLL1 (dynein light chain LC8-type 1)
- CLEC4M (C-type lectin domain family 4 member M)
- ERG28 (ergosterol biosynthesis 28 homolog)
- GPR161 (G protein-coupled receptor 161)
- NUDT9 (nudix hydrolase 9)
- RAD50 (RAD50 double strand break repair protein)
- DEXI (Dexi homolog)
- PCGF2 (polycomb group ring finger 2)
- EIF1AX (eukaryotic translation initiation factor 1A X-linked)
- ZNF91 (zinc finger protein 91)
- APOE (apolipoprotein E)
- CA12 (carbonic anhydrase 12)
- ADH5 (alcohol dehydrogenase 5 (class III), chi polypeptide)
- LOXL1 (lysyl oxidase like 1)
- CFAP45 (cilia and flagella associated protein 45)
- ZWILCH (zwilch kinetochore protein)
- GCAT (glycine C-acetyltransferase)
- REX1BD (required for excision 1-B domain containing)
- CENPM (centromere protein M)
- ACTL7B (actin like 7B)
- IL16 (interleukin 16)
- ASIC2 (acid sensing ion channel subunit 2)
- HHEX (hematopoietically expressed homeobox)
- CRYGA (crystallin gamma A)
- ADAM28 (ADAM metallopeptidase domain 28)
- ZXDC (ZXD family zinc finger C)
- RAB11B (RAB11B, member RAS oncogene family)
- CD8B (CD8 subunit beta)
- FBN1 (fibrillin 1)
- CYP2A7 (cytochrome P450 family 2 subfamily A member 7)
- HAGH (hydroxyacylglutathione hydrolase)
- NUP210 (nucleoporin 210)
- PRB1 (proline rich protein BstNI subfamily 1)
- PTK2B (protein tyrosine kinase 2 beta)
- AURKA (aurora kinase A)
- INVS (inversin)
- FOXF1 (forkhead box F1)
- ACP1 (acid phosphatase 1)
- ASPN (asporin)
- PKP3 (plakophilin 3)
- CFH (complement factor H)
- ADCYAP1 (adenylate cyclase activating polypeptide 1)
- ARHGEF3 (Rho guanine nucleotide exchange factor 3)
- CACNA2D2 (calcium voltage-gated channel auxiliary subunit alpha2delta 2)
- C5 (complement C5)
- ARG2 (arginase 2)
- PIGH (phosphatidylinositol glycan anchor biosynthesis class H)
- PDE3B (phosphodiesterase 3B)
- ART3 (ADP-ribosyltransferase 3 (inactive))
- DNAJC6 (DnaJ heat shock protein family (Hsp40) member C6)
- CDKL3 (cyclin dependent kinase like 3)
- PPARG (peroxisome proliferator activated receptor gamma)
- UBE2J1 (ubiquitin conjugating enzyme E2 J1)
- H2AZ1 (H2A.Z variant histone 1)
- ZSCAN18 (zinc finger and SCAN domain containing 18)
- GSTZ1 (glutathione S-transferase zeta 1)
- TAPBPL (TAP binding protein like)
- CD84 (CD84 molecule)
- CSNK1G1 (casein kinase 1 gamma 1)
- IFT81 (intraflagellar transport 81)
- DSG2 (desmoglein 2)
- NOL3 (nucleolar protein 3)
- BTG3 (BTG anti-proliferation factor 3)
- ABL1 (ABL proto-oncogene 1, non-receptor tyrosine kinase)
- MBOAT7 (membrane bound acylglycerophosphatidylinositol O-acyltransferase MBOAT7)
- ARID5B (AT-rich interaction domain 5B)
- HLA-F-AS1 (HLA-F antisense RNA 1)
- ICAM1 (intercellular adhesion molecule 1)
- PDLIM4 (PDZ and LIM domain 4)
- SORBS3 (sorbin and SH3 domain containing 3)
- FRZB (frizzled related protein)
- ITPR1 (inositol 1,4,5-trisphosphate receptor type 1)
- CALM1 (calmodulin 1)
- GSDME (gasdermin E)
- ESRRB (estrogen related receptor beta)
- PAK6 (p21 (RAC1) activated kinase 6)
- DNAJC4 (DnaJ heat shock protein family (Hsp40) member C4)
- ISOC1 (isochorismatase domain containing 1)
- CDKL1 (cyclin dependent kinase like 1)
- ATP5MG (ATP synthase membrane subunit g)
- LGI1 (leucine rich glioma inactivated 1)
- LYRM1 (LYR motif containing 1)
- EZH1 (enhancer of zeste 1 polycomb repressive complex 2 subunit)
- APBB2 (amyloid beta precursor protein binding family B member 2)
- PUDP (pseudouridine 5'-phosphatase)
- VAV3 (vav guanine nucleotide exchange factor 3)
- PLS1 (plastin 1)
- DDIT4 (DNA damage inducible transcript 4)
- BCAT1 (branched chain amino acid transaminase 1)

Down-regulated or lower (100):
- ACRV1 (acrosomal vesicle protein 1)
- ADD3 (adducin 3)
- ADM (adrenomedullin)
- AKT1 (AKT serine/threonine kinase 1)
- ALDH1B1 (aldehyde dehydrogenase 1 family member B1)
- ANGPTL4 (angiopoietin like 4)
- ANK2 (ankyrin 2)
- AP1S1 (adaptor related protein complex 1 subunit sigma 1)
- ARHGAP15 (Rho GTPase activating protein 15)
- ARSD (arylsulfatase D)
- ATP6V0A2 (ATPase H+ transporting V0 subunit a2)
- B4GALT7 (beta-1,4-galactosyltransferase 7)
- BEX4 (brain expressed X-linked 4)
- BNC2 (basonuclin zinc finger protein 2)
- BNIP3 (BCL2 interacting protein 3)
- BPESC1 (blepharophimosis, epicanthus inversus and ptosis candidate 1)
- C19orf53 (chromosome 19 open reading frame 53)
- CCT8 (chaperonin containing TCP1 subunit 8)
- CD164 (CD164 molecule)
- CDK17 (cyclin dependent kinase 17)
- CDKN2D (cyclin dependent kinase inhibitor 2D)
- CLK4 (CDC like kinase 4)
- CNPY2 (canopy FGF signaling regulator 2)
- COCH (cochlin)
- COPB2 (coat protein complex I subunit beta 2)
- COPS7B (COP9 signalosome subunit 7B)
- COPS8 (COP9 signalosome subunit 8)
- CPOX (coproporphyrinogen oxidase)
- CREBL2 (cAMP responsive element binding protein like 2)
- CTDP1 (CTD phosphatase 1)
- CYP3A43 (cytochrome P450 family 3 subfamily A member 43)
- DCAF6 (DDB1 and CUL4 associated factor 6)
- DTX2 (deltex E3 ubiquitin ligase 2)
- DVL1 (dishevelled segment polarity protein 1)
- ENPP1 (ectonucleotide pyrophosphatase/phosphodiesterase 1)
- EPB41L1 (erythrocyte membrane protein band 4.1 like 1)
- FERMT2 (FERM domain containing kindlin 2)
- FKBP4 (FKBP prolyl isomerase 4)
- FLI1 (Fli-1 proto-oncogene, ETS transcription factor)
- FXYD7 (FXYD domain containing ion transport regulator 7)
- GFPT1 (glutamine--fructose-6-phosphate transaminase 1)
- GGA2 (golgi associated, gamma adaptin ear containing, ARF binding protein 2)
- GM2A (ganglioside GM2 activator)
- GYG2 (glycogenin 2)
- H2AC4 (H2A clustered histone 4)
- HNRNPH3 (heterogeneous nuclear ribonucleoprotein H3)
- HNRNPL (heterogeneous nuclear ribonucleoprotein L)
- HS6ST1 (heparan sulfate 6-O-sulfotransferase 1)
- HTR2C (5-hydroxytryptamine receptor 2C)
- HTR3A (5-hydroxytryptamine receptor 3A)
- IKBKE (inhibitor of nuclear factor kappa B kinase subunit epsilon)
- IL27RA (interleukin 27 receptor subunit alpha)
- INPP5B (inositol polyphosphate-5-phosphatase B)
- ISYNA1 (inositol-3-phosphate synthase 1)
- KIF18B (kinesin family member 18B)
- LHX1 (LIM homeobox 1)
- LHX2 (LIM homeobox 2)
- LOC644450
- MAPRE3 (microtubule associated protein RP/EB family member 3)
- MTMR1 (myotubularin related protein 1)
- MYL4 (myosin light chain 4)
- NALF2 (NALCN channel auxiliary factor 2)
- NEU2 (neuraminidase 2)
- NPM1 (nucleophosmin 1)
- NPM3 (nucleophosmin/nucleoplasmin 3)
- NPR2 (natriuretic peptide receptor 2)
- NR4A3 (nuclear receptor subfamily 4 group A member 3)
- NRAS (NRAS proto-oncogene, GTPase)
- NUP133 (nucleoporin 133)
- PLEKHH3 (pleckstrin homology, MyTH4 and FERM domain containing H3)
- POU3F2 (POU class 3 homeobox 2)
- PRKACA (protein kinase cAMP-activated catalytic subunit alpha)
- PSMG1 (proteasome assembly chaperone 1)
- REEP5 (receptor accessory protein 5)
- RGS10 (regulator of G protein signaling 10)
- RPAIN (RPA interacting protein)
- SHB (SH2 domain containing adaptor protein B)
- SKIC2 (SKI2 subunit of superkiller complex)
- SLF2 (SMC5/6 complex localization factor 2)
- SMNDC1 (survival motor neuron domain containing 1)
- SPTAN1 (spectrin alpha, non-erythrocytic 1)
- SYNRG (synergin gamma)
- TAF6 (TATA-box binding protein associated factor 6)
- TEAD3 (TEA domain transcription factor 3)
- TEDC2 (tubulin epsilon and delta complex 2)
- TGFBR2 (transforming growth factor beta receptor 2)
- TGM1 (transglutaminase 1)
- TMEM230 (transmembrane protein 230)
- TNIP1 (TNFAIP3 interacting protein 1)
- TRIO (trio Rho guanine nucleotide exchange factor)
- TSLIG2 (tRNA splicing ligase complex subunit 2)
- URI1 (URI1 prefoldin like chaperone)
- VARS1 (valyl-tRNA synthetase 1)
- WASHC3 (WASH complex subunit 3)
- ZNF148 (zinc finger protein 148)
- ZNF443 (zinc finger protein 443)
- ZNF783 (zinc finger protein 783)
- ZNF79 (zinc finger protein 79)
- ZNHIT2 (zinc finger HIT-type containing 2)
- ZNHIT6 (zinc finger HIT-type containing 6)
